Set: GSE43106 FatDiet C57BL 6NTac Mm Chip Liver
Species: Homo sapiens
Database: Enrichr library Diabetes Perturbations GEO 2022
Study: GSE43106
Set type: genes differentially expressed in disease samples or models against controls
Resource: https://appyters.maayanlab.cloud/#/Gene_Expression_T2D_Signatures

Up-regulated or higher (155):
ABLIM1, ACADSB, ACMSD, ACSS2, ADGRF1, AFMID, AHCTF1, AJUBA, ALDH1B1, ALDH1L1, ALDOC, ANGPTL8, ANTXR2, APOM, APRT, ARL4D, ASL, ASNS, ATXN1, AVPR1A, BCL6, BDH2, BST2, C2, C8B,
C9, CASP3, CDH1, CHIC1, CHRNA4, CHST13, CKS2, CNP, CPB2, CPS1, CRYL1, CSAD, CTH, CYP1A2, CYP26A1, CYP2R1, CYP7A1, CYP7B1, DDC, DHRS9, DLX6, DMXL2, DNAJC12, DRC1, EGFR,
EMC9, ENHO, ERBB2, ETHE1, ETNPPL, FABP5, FAM47E, GATM, GCH1, GGT6, GLS2, GRK5, GSAP, GSTA4, GSTM1, GSTM3, GSTM4, GSTP1, GSTT2, GYPC, HAL, HAMP, HES6, HHEX, HSD17B2,
ID3, IFITM2, IGFBP2, IL1A, IMPDH2, INMT, INO80, IRF5, ITIH5, KCNK5, LIFR, LOXHD1, MAP2K6, MAPRE2, MPV17L, MPZL1, MR1, MREG, MRPL47, NAT8, NNMT, NOSTRIN, NUDCD1, NUDT7, OBP2A,
ORM1, ORM2, OSGIN1, PDIA5, PDLIM1, PIR, PLA1A, PLK2, PLXNA2, PNP, POP1, PPP1R3C, PRODH, PSME2, RND2, RPP30, RPS28, S1PR1, S1PR5, SAMD8, SDS, SDSL, SELENBP1, SGK1, SHB,
SIMC1, SIVA1, SLC13A2, SLC39A4, SLC44A1, SLC46A3, SLC51B, SLC6A6, SLCO2A1, SORT1, SRGAP3, SUSD4, TAT, TCIRG1, TIAM2, TIFA, TIGD3, TK1, TMEM121, TOMM40L, TPST1, TSKU, TSTD3P, TTC39C, UGDH,
UGT2A3, UPP2, URAD, WTAP, ZBTB33

Down-regulated or lower (204):
AACS, ABCB4, ABCD1, ABCD2, ABCG5, ABCG8, ABHD2, ACACA, ACAD11, ACADL, ACADM, ACAT1, ACOT1, ACOT12, ACOT2, ACOT4, ACOX1, ACSF3, ACSL1, ACSS3, AGPAT3, ALAS1, ALDH3A2, ANGPTL4, ANPEP,
ANXA2, APOA4, APOA5, AQP4, ARHGEF9, ARL4A, ARRDC3, ARSG, ATP9A, BDH1, BHLHE40, CCDC141, CD36, CEL, CELA1, CELA2A, CELA3B, CERKL, CFD, CHRNA2, CIART, CIDEC, CLDN2, CLPS, CPA1,
CPA2, CPB1, CPOX, CPT1A, CRAT, CSRP3, CTRB1, CTRL, CYP17A1, DDHD2, DECR1, DECR2, DIO1, DUSP6, E2F8, ECH1, ECI1, ECI2, ELOVL2, ELOVL5, ELOVL6, ENC1, ENPP2, FABP2, FADS1,
FADS2, FASN, FGF21, FITM1, FN1, G0S2, GBE1, GCK, GK, GPAM, GPD1, GPD2, GPRIN3, GYS2, HADH, HADHA, HERPUD1, HMGCL, HMGCS2, HSD17B4, HSDL2, HYKK, IGFBP1, INHBC, INHBE,
INSIG2, IP6K2, IVNS1ABP, KDSR, KLF10, KRT13, KRT23, LAMB3, LCN2, LDHA, LECT2, LGALS1, LIPG, LPIN1, LPIN2, LRG1, LRRC28, LRRC39, MFSD2A, MGLL, MOGAT1, MTNR1A, MTTP, NCEH1, NR1I3,
NXPE2, OSBPL3, PALMD, PANK1, PAQR7, PAQR9, PCK1, PCTP, PEX11A, PGM3, PHLPP1, PKLR, PLA2G1B, PLIN2, PLK3, PLSCR1, PLSCR2, PNLDC1, PNLIP, PNLIPRP1, PNLIPRP2, PPARA, PPP2R2D, PRG4, PRSS2,
QTMAN, RAB30, RALGPS2, RARRES1, RETSAT, RGS16, RNASE1, RTN4, SAA1, SAA2, SEL1L3, SERINC2, SERPINA6, SERPINA7, SLC10A2, SLC16A7, SLC17A4, SLC17A8, SLC20A1, SLC22A1, SLC22A5, SLC22A7, SLC23A2, SLC25A20, SLC25A30,
SLC25A47, SLC27A2, SLC39A14, SLC4A4, SOCS2, SPC25, SPON2, SPRR3, ST6GAL1, STAP1, STEAP4, SYCN, TBC1D31, TENM3, TGOLN2, THEMIS, TIPE1, TKFC, TMEM86A, TMTC2, TUBB2A, TXNIP, UNC119, VLDLR, VNN1,
VWA8, WEE1, ZBED5, ZG16
